Bromisovalum-250 mg/kg in Corn Oil-Rat-Liver-5d
Rattus norvegicus, Enrichr library DrugMatrix

Set type: genes differentially expressed in rat or human cells and tissues after a compound
Resource: https://ntp.niehs.nih.gov/drugmatrix/

Up-regulated or higher (300):
Atp5f1c, Acss2, Ndufa5, Popdc2, Sub1, Ndfip1, Pah, Apoa5, Bsg, Cycs, C13h1orf115, Acsl4, Cr1l, Mrpl43, Pecr, Ltap1, Ankrd13c, Adamts1, Kmo, Cyb5a, LOC685548, Ammecr1l, Atp5f1a, Lrpprc, Azgp1,
Bkgd, Ggh, Pfkfb1, Chchd3, Cdc50a, Wdr18, Chordc1, Rbm39, Sorbs1, Sod1, Cfap20, Cyp7a1, Hmgcr, Mbl1, Sod2, Tmem135, Rpl23, Kgd4, Hao2, Tsku, Gbe1, Ttn, Adi1, Rps3a, Sult1e1,
Cmbl, Hspe1, Serf2, Timm8a1, Kdelr2, Enpp3, Zfp260, UGT1A6, Cox7b, As3mt, RGD1564906, Scp2, Reep6, Selenop, Rbis, Nfe2l2, Mfsd2a, Nme2, Tsen34, C1qbp, Snx2, Mdh2, HSD3B, Pdcd2, Chka,
Mpc1, Pex13, Acat1, Carhsp1, Sdcbp, Nrep, Grhpr, Tsc22d3, Ndufa10l1, Acad8, Stag1, Apoa1, Mrps33, Tmem205, Trappc13, C5l1, Zfx, Psme1, Yipf5, Zfp189, Auh, Nudt7, Stbd1, Cyp2e1, Pck1,
Insig2, Rab5if, Nupr1, Nipsnap3a, Sec23b, Ndufb8, Hadhb, Ppp1r3c, Esd, Tspan12, Cand1, Tspan31, Atp6ap2, Rps11, Cyp51, Ubl3, Gclm, Grpel1, Cpa1, Akr1a1, Ugp2, Asgr1, Ugdh, Isyna1, Psma2,
Park7, Gdi2, Psma4, Smim14, Rbbp7, Gstm1, Gsta3, Acly, Vdac3, Tars1, Perp, Sec11c, Rps19, Apoo, Gckr, Skic8, HIAT1, Ccdc47, Aldh3a2, Abcb11, Snrnp25, Mdh1, Xpo1, Rps17, Vmp1, Ftcd,
Fabp1, Mvd, Depp1, Pcbp1, Chmp5, Tmed9, Avpr1a, Fndc3a, Slc22a1, Ugt2b15, Prdx1, Mtarc2, Rpl10, Bola1, Mfn2, Nptxr, Mrpl32, Selenof, Glyatl2, Mrps30, Serp1, Sdf4, Pex19, Rps20, Dync1i2,
Glod5, Hmga2, Tfrc, Decr1, Fkbp11, Usp38, Gstp1, Hnrnpm, Enpep, Zfp354a, Rps10, Ldha, Arl8b, Me1, Ldhal1, Nr1h4, Ifrd1, C2, Apoa2, Mif, Enc1, Tgoln2, Pgrmc1, Gck, Smad5,
Hprt1, Rdh7, Nipsnap1, Shfl, Lyplal1, Tpt1, Acaa2, Cops9, Rpl39, Alas1, Rps8, Sdf2l1, Serpina10, Rbm8a, Mrfap1, Fasn, Cyp2c6, Abcb6, Gsta2, Vtn, Krcc1, Mrps35, Nlgn2, Pemt, Psma1,
Dnaaf9, Kat2b, Sqor, Spcs3, Rpl29, Lypla1, Aadat, Acadm, Mogs, Rpsa, Diaph1, Clpx, Cops6, Cltc, Sts, Mrps7, F10, Rnf128, Cyp3a18, RGD1561181, Ssr3, Cops4, Pacc1, Akr7a3, Pdia5,
Mrpl41, Apoe, Rnase4, Echdc1, Cdh17, Lamtor2, Nnt, Dpagt1, Txn1, Msmo1, Adora3, Cp, Ddc, Dlat, Apcs, Ahcy, Ddx50, Hspa5, Sar1b, Tmed2, Psme2, Hypk, Rpl12, Irak1, Tgfbr1,
Rps6, Sult1a1, Hspa8, Cavin3, Ccl6, Ndufb7, Serbp1, Pfdn5, Manf, Immt, Cebpd, Ndufa3, Mrpl16, Gars1, Plpp5, Baat, RGD1565157, Stt3b, Use1, Upb1, Slc10a1, Herpud1, Acadl, Hadh

Down-regulated or lower (300):
A2m, Abcc2, Abcc6, Abhd14b, Abhd8, Acads, Acox1, Acsl1, Adh1c, Agpat2, Akr1c14, Akr1d1, Alas2, Alb, Amacr, Amfr, Ang, Anxa1, Apoc1, Arf5, Asic3, Tat, Atf3, Atp5f1d, Atp5mc1,
Atp5mc2, Atp5pb, Atp5po, Atp6v0b, Atp6v1c1, Babam2, Bach1, Bnip3l, Btg2, Bzw1, C10h5orf15, C17h6orf62-ps1, C1h11orf58, C1qa, C1qc, C3, C4bpa, C4bpb, C9, Ca3, Camk1, Ccdc126, Cd302, Cd74, Cdc42,
Ces1c, Cfi, Cideb, Cisd1, Clu, Cnppd1, Col18a1, Col4a1, Comt, Cpb2, Cpn1, Cpq, Creg1, Crem, Csad, Csrp1, Ctdsp1, Cth, Ctsl, Cxcl1, Cxcl12, Cyp1a2, Cyp2a2, Cyp2c11, Cyp2c22,
Cyp3a23-3a1, Dctpp1, Dcxr, Dgat2, Dhrs1, Dio1, Dnajc15, Dpys, Dync1li2, Ebp, Echs1, Eci3, Eef1b2, Ehhadh, Eif2s1, Eif2s2, Eif4a1, Eif4e2, Eif4g2, Emc3, Enpp2, Etfb, Ethe1, F5, Fabp2,
Fabp7, Fads2, Fcgrt, Fcna, Fetub, Fgb, Flna, Fmo5, Fos, Fth1, Furin, G0s2, G6pc1, Gabarap, Gadd45gip1, Gamt, Gc, Gchfr, Gdf15, Ghdc, Gjb1, Gk, Gnmt, Gtf2b, Haao,
Hacd2, Hal, Hexa, Hhex, Hmgb2, Hoga1, Hp, Hpn, Hrg, Hsd17b10, Hsd3b7, Id3, Ier2, Irf1, Irf9, Itih3, Itm2c, Jade1, Jagn1, Jun, Khk, Lamtor1, Lcat, Lgals3bp, Lrp1,
Macrod1, Mag, Map2k5, Mat1a, Mbd3, Mcrip2, Mgat3, Mgst1, Mpnd, Mpp1, Mpst, Mrps12, Mrps16, Mrps24, Mrps5, Msrb1, Mtarc1, Mtch2, Myd88, Myh9, Naxe, Ncln, Ndufb11, Nedd8, Ninj1,
Nit1, Nme3, Npc2, Nr1h3, Oas1k, Orm1, Osgin1, P4hb, Pabir1, Pbld1, Pdia3, Pet100, Pfdn1, Pgap6, Phlda3, Pigr, Pitpnb, Pkp2, Plac8, Plau, Plbd2, Plcg1, Plg, Plpp2, Polr2i,
Pon1, Pop5, Ppp1ca, Ppp2r1b, Prdx2, Prg2, Proc, Prodh2, Prph, Psma5, Psma6, Psmb3, Psmb4, Psmb7, Psmc2, Psmc4, Psmd3, Pts, Pttg1ip, Puf60, Pxmp2, Rab38, Rai14, Rarres2, Rbp1,
Rcl1, Reln, Retsat, Rnaset2, Rnf10, Rnf19a, Rpl10a, Rpl18, Rpl32, Rpl6, RT1-Da, S100a4, S100a9, Sdhb, Sds, Selenow, Serpina11, Serpina3c, Serpina3m, Serpina3n, Serpind1, Serping1, Sert1, Shmt2, Slc25a20,
Slc25a25, Slc34a2, Slc38a3, Slc38a4, Slc6a13, Slpi, Sparc, Spp2, Sptbn1, Srsf5, Ssna1, Stac3, Stard10, Stat2, Stat3, Stmn1, Stmp1, Sult2a1, Sumo3, Tbca, Tcp1, Tln1, Tm4sf4, Tmbim6, Tmed10,
Tmed7, Tmem14c, Tmem176a, Tmem256, Tmpo, Tnf, Tnfaip1, Tnfsf12, Tprg1l, Tpsb2, Tram1, Trim28, Tst, Tuba1b, Tyrobp, Ube2b, Ubl4a, Uqcrc2, Urah, Uxt, Vps51, Wbp2, Wfdc2, Zeb1, Zfp36l1
